# PAX5 SIRNA MCF7 HUMAN GSE79586 RNASEQ DOWN

Organism: Homo sapiens
Source: ChEA3 benchmark signatures
Content: genes that go down after a single transcription factor is knocked out, knocked down or overexpressed (GEO study)

Genes (269):
AARD, AARS1, ABAT, ABCG1, ACACA, ACKR3, ACLY, ADIPOR1, ADNP, AHNAK, AIDA, AIF1L, AKT1, ALDOA, ALKBH5, ANP32B, APBB2, APPBP2, ARPC5, ATAD2, ATF4, ATP13A3, ATP1A1, ATP2A2, ATP5F1B,
ATP5MF, ATP5PB, ATP9A, ATXN7L3B, BCAS3, BNIP3, BPTF, BZW1, CA12, CALM1, CAND1, CAP1, CASP14, CBX3, CBX5, CCNI, CCZ1, CDK16, CERS6, CHD3, CNNM4, CNOT1, COX6C, CPT1A, CS,
CSE1L, CSRP1, CYP51A1, DARS2, DCAF7, DCPH1, DCTN5, DCXR, DDIT4, DDX17, DDX6, DHCR24, DHX40, DSP, DSTN, EEF1A1, EEIG2, EIF2AK2, EIF4A2, EIF4G3, ENO1, EPB41L5, ERBB3, ERGIC3, FADS1,
FAM120A, FAM168B, FAM20B, FANCI, FBL, FBP1, FLOT1, FLOT2, FUT8, G3BP1, G3BP2, GAPDH, GATA3, GFRA1, GNA13, GNB2, GPER1, GSE1, GTF2I, H2BC5, H4C14, HACD3, HDLBP, HELZ, HIPK1,
HIPK2, HIPK3, HMGB1, HMGN2, HNRNPA2B1, HOOK2, HSPA8, HUWE1, IARS2, IREB2, ITPR3, JTB, KCTD3, KITLG, KMT2E, KPNB1, LAMC1, LARP1, LDHA, LRBA, MACROH2A1, MAN2A1, MAPK3, MAPK9, MARS1,
MAVS, MBOAT7, MCCC2, MCL1, MCM3, MED13, MKI67, MRPL36, MRPL51, MRPL9, MT-ATP6, MT-CO1, MT-CO2, MT-ND4, MT-ND4L, MT-ND5, MTCH1, MTCH2, MTCL2, MTHFD1, MTHFD2, MTOR, MYL6, MYO1E, NME2,
NPNT, NUCB1, NUCKS1, NUMA1, NUP210, OAT, OCRL, P4HA1, PANK3, PBX2P1, PCBP1, PCBP2, PCMT1, PCSK2, PDS5A, PFDN5, PGAM4, PGK1, PIAS3, PIP5K1A, PJA2, PLEC, PLK2, PLXNA4, PPM1G,
PPP4R3B, PRC1, PRKAR1A, PRKDC, PRLR, PRR11, PRRC2B, PSMC5, QPRT, QSER1, RAB15, RAB22A, RAB6A, RABEP1, RAD21, RAD23A, RAN, RAP2C, RASA1, RMND5B, RNF130, RNF213, RPL15, RPLP0, RPN1,
RPS2, RPS3A, RPS4X, RPS6KB1, RPSA, RRM2B, RXRA, SAMD4B, SAR1B, SCRN1, SEC24C, SEPTIN6, SETD7, SHMT2, SLC22A5, SLC35A4, SLC39A6, SLC44A2, SLC4A2, SLC71A2, SLC7A2, SMC1A, SPG21, SPTLC2, SREBF1,
ST8SIA4, STK26, STUB1, SUMO2, SYTL2, TANC2, TAPBP, TBC1D5, TBC1D9, TBC1D9B, TCF25, TFRC, TGOLN2, THOC2, TLN1, TMED7, TMEM14B, TMEM14C, TMEM214, TNPO2, TOP2A, TPI1, TPT1, TRIB2, TRIM37,
TRIQK, TRPM7, TTC3, TUBA1A, TUBA1B, TWF1, UBE2D3, UBE2Z, UHMK1, VPS4A, WDHD1, WNT2B, XPO6, XPOT, ZDHHC7, ZNF217, ZNF592, ZNF664, ZWINT
